Set: K562 TRAMETINIB 100NM 24H
Species: Homo sapiens
Database: Enrichr library Sciplex Drug Perturbation Signatures 2025
Set type: genes differentially expressed after treatment with a drug or compound
Resource: https://jaspar.elixir.no/

Up-regulated or higher (497):
AARS1, ABCB10, ABCC4, ABCC5, ABHD5, ABI1, ABO, ACBD3, ACD, ACER3, ACOT7, ACSL3, ACSM3, ACSS2, ACTR10, ACVR2B, ACYP2, ADAMTSL4, ADARB1, ADD2, ADD3, ADNP, ADNP2, AGL, ALAS2,
ANK1, ANO10, ANXA2, APOBEC3C, APTX, ARHGAP12, ARHGEF12, ARID3A, ARPC5, ATF5, ATM, ATP11B, ATP1A4, ATXN7L1, BAIAP2L1, BAZ1B, BAZ2B, BCAS3, BFAR, BICD1, BLTP1, BLVRB, BNIP3L, BRAF, BSDC1,
BSG, C1GALT1, CA8, CAB39, CADM2, CAMTA2, CAPZA2, CBR4, CD2AP, CD84, CDC42SE2, CDC73, CDK17, CDK19, CDR2, CEMIP2, CEP350, CFH, CHIC2, CHPT1, CHTF8, CNOT10, CNTNAP2, COG5, COL18A1,
COPA, CPEB4, CPQ, CR1L, CRADD, CREBBP, CREG1, CRPPA, CSTPP1, CTBP2, CTNNB1, CTSB, CTSD, CUX1, CYRIB, DCP2, DDX6, DENND4A, DENND4C, DESI2, DGLUCY, DMD, DMXL1, DMXL2, DNAAF9,
DNAJB14, DNAJC16, DNAJC6, DNM2, DOCK9, DPF3, DYNC1H1, DYNC1I2, DYNC2I1, ECPAS, EGFL8, EIF2AK1, EIF2AK2, ELF2, ELP2, ELP4, ENSA, ENTPD5, EP400, EPB41, EPRS1, ERBIN, ERMAP, ESPN, ESYT2,
EXO1, EXOC2, EXOC4, EXT2, EZH1, EZR, FAM13A, FAM178B, FANCI, FAR1, FAXDC2, FBXL12, FBXL20, FBXO42, FCHO2, FEZ2, FHIT, FLVCR1, FOXO3, FRYL, FUBP3, GAB2, GABPB1, GALK2, GALNT6,
GALNTL6, GCLC, GDA, GNB1, GNGT1, GNPDA1, GON4L, GPATCH1, GPC5, GRB10, GRIPAP1, GSTP1, GTF2IRD1, GYPB, GYPC, GYPE, H2AC6, HBA1, HBA2, HBE1, HBG1, HBG2, HBZ, HECTD4, HELZ,
HEMGN, HERC1, HERC3, HERC4, HIP1, HIPK3, HIRA, HMBS, HMGCS1, HS3ST3A1, HSPA5, IDI1, IGSF1, IL10RB, IL1R1, IMMP1L, INTS7, IPO11, IQGAP2, JAK2, JARID2, KAT2B, KATNAL1, KATNBL1, KCNT2,
KDM4B, KDM6A, KDM7A, KEL, KIAA0232, KIDINS220, KIF13A, KLHDC10, KLHL22, KLHL32, KLHL36, KMT2C, KRIT1, KTN1, LAMB1, LARP1, LEPROT, LGALS8, LGR4, LMBR1, LMF2, LNPK, LOC112694756, LONP1, LRCH3,
LRIG2, LRP5, LTBP1, MACO1, MAML3, MAN1A2, MAN2A1, MAP1B, MAP2K2, MAP2K5, MAP3K4, MAP4, MAP4K3, MAPK1, MAPK9, MARCHF3, MARCHF8, MARK3, MBD5, MBTPS1, MCF2L2, MED21, MFHAS1, MFSD2B, MGA,
MICU1, MIMS2, MITF, MLXIPL, MOB1B, MON2, MORC3, MPHOSPH8, MPPE1, MTHFR, MYH10, MYO18A, MYO18B, MYO9A, N4BP2L2, NCOA1, NCOA2, NCOA4, NDC80, NEB, NEBL, NEK7, NFIB, NGLY1, NIBAN1,
NIPBL, NKTR, NMU, NPL, NPRL3, OGA, OGDH, OSBP2, OSBPL6, P4HA1, PACS2, PARD3B, PARP14, PCCB, PCDHB16, PCM1, PCSK6, PCYOX1, PDE11A, PDPK1, PFKFB4, PGM3, PHGDH, PHYKPL, PIEZO1,
PIGU, PIP4K2A, PKN2, PLCB1, PLD3, PLEKHH2, PLEKHM2, PNISR, POFUT4, POLK, POU6F2, PPP1R12A, PPP1R21, PPP2R2A, PPP2R5C, PPP6R2, PRDX5, PRELID2, PRKAR2A, PRKN, PRMT2, PSPC1, PTBP2, PTH2R, PTPN4,
PTPRJ, PUM2, QPRT, QTMAN, R3HDM2, RAB11FIP1, RAB27A, RAB3GAP1, RABGAP1L, RAD23B, RAD51C, RAPGEF2, RELN, RERG, REV3L, RHAG, RHCE, RHD, RHOT1, RICTOR, RIPOR3, RNF138, RNF145, RNF19A, RNF213,
RNF215, RNF217, RNFT2, ROCK1, ROCK2, RPLP1, RPS12, RPS6KC1, RSRP1, RTN4, RUFY2, SACK1A, SCAI, SCFD1, SCMH1, SDC3, SDSL, SEL1L3, SEPTIN6, SFMBT2, SFTPA2, SGMS1, SHLD1, SHPRH, SIPA1L3,
SKAP2, SLC22A23, SLC22A4, SLC25A21, SLC25A37, SLC27A2, SLC2A1, SLC30A10, SLC35D1, SLC44A5, SLC4A1, SLC7A11, SLC7A8, SLTM, SMG6, SNX2, SNX29, SNX6, SNX8, SOD2, SORCS1, SOX5, SPATS2, SPECC1, SPG11,
SPPL2A, SPTB, SPTLC2, SREBF2, SRSF4, SSH1, SSX2IP, ST3GAL2, ST3GAL5, ST8SIA6, STAM, STIL, STK24, STRN, STRN3, STX7, STYXL1, SUCO, SYT10, TAC4, TALDO1, TANGO2, TAOK1, TAPBP, TBC1D5,
TEAD1, TESC, TET1, TFR2, TFRC, THRB, TIAM2, TKT, TMCC1, TMCO1, TMEM120B, TMEM164, TMEM245, TMEM267, TMEM50A, TMEM63A, TMOD3, TNPO3, TNRC6B, TOP6BL, TP53BP2, TRA2A, TRIP12, TRPM3, TRPM7,
TRPS1, TTBK2, TTC17, TTC3, TUBB, TUSC3, TXNDC11, TXNDC12, TXNIP, UBAC1, UBAP1, UBE2D2, UBE2H, UBE4B, UBR3, UBTF, UIMC1, UNK, UNKL, UPF2, USO1, USP25, USP34, USP48, VIRMA,
VPS13B, VPS13D, VPS41, VPS53, VPS54, VWDE, WDR20, WNK1, WRN, XPO6, YME1L1, YY1AP1, ZBTB20, ZBTB35, ZC3HAV1, ZDHHC14, ZFC3H1, ZNF273, ZNF280D, ZNF429, ZNF609, ZRANB3

Down-regulated or lower (500):
ABCC1, ABHD2, ABL1, ACACA, ACBD6, ACIN1, ADAM10, ADAMTS14, ADAMTS3, ADCY8, ADGRB3, ADGRE2, ADGRV1, AFF1, AGAP1, AGPAT5, AHCTF1, AHCYL1, AIG1, AK1, AK2, ALDH1A2, ALDOC, ANGPT1, ANK3,
ANKRD11, ANTXR2, AP3B1, ARHGAP18, ARHGAP21, ARHGAP24, ARHGAP6, ARID2, ARID4B, ARL13B, ARL15, ASPH, ASPM, ATAD2, ATAD3B, ATF7IP2, ATG5, ATP2A2, ATP2A3, ATP6V0A1, ATP6V0A2, BCL2L1, BCOR, BDP1, BMP2K,
BRIP1, BTBD1, BTRC, BZW2, CALR, CALU, CAPNS1, CARD11, CAVIN1, CBFA2T2, CBFA2T3, CBL, CCDC12, CCM2, CCND3, CCNF, CCNY, CCT3, CCT6A, CD55, CDC123, CDC25C, CDC42BPA, CDK4, CELF2,
CENPE, CENPF, CENPK, CENPP, CEP170, CEP290, CEP85L, CFAP161, CFLAR, CHCHD6, CHD4, CHD7, CHD9, CHST11, CLASP2, CLIC1, CMBL, CMIP, CNKSR3, CNOT6L, CNST, COA1, COLGALT2, COP1, COPE,
CORO2A, CPED1, CRKL, CS, CSDE1, CSNK2A2, CTDSPL2, CTNNA1, CTSH, DAPK1, DCHS2, DDHD1, DDX56, DENND5A, DFFA, DHX30, DIAPH1, DIDO1, DIP2B, DLGAP3, DLK1, DNAJC1, DNAJC11, DNMT3B, DNPEP,
DROSHA, DSPP, E2F3, EGFL7, EGLN1, EIF2B3, EIF3A, EIF3H, EIF3I, EIF4B, EIF4G1, EIF4G3, EIF5B, ELOF1, ENO1, EPS15L1, ETV1, FAF1, FARS2, FBXL13, FBXW11, FBXW7, FGF13, FLNA, FNDC3B,
FOSL1, FOXRED2, GABRE, GALNT15, GALNT5, GATA2, GFOD1, GGA1, GLUL, GMDS, GMPR, GNA12, GRAP2, GSE1, GSK3B, GTF2F2, GTF3C2, H3-3B, HADHA, HDAC7, HECTD1, HIF1A, HMGA1, HP1BP3, HS2ST1,
HSP90AA1, HSP90AB1, HSPG2, HUWE1, IFT88, IGF2BP1, IGF2BP3, ILRUN, IMMP2L, INTS4, IPO9, IPPK, IQCB1, ITGA5, ITGB5, ITPR1, JAK1, KAZN, KCNK5, KCNQ5, KDM3B, KDM5B, KHDRBS1, KIAA1958, KIF13B,
KIF14, KIF18B, KIF2A, KIF4A, KIFC3, KNL1, KPNB1, KRT18, KRT8, LAPTM4B, LAPTM5, LARP4B, LBR, LCORL, LIMS1, LIN28B, LRIF1, LRP12, LRP8, LRPPRC, LRRC8B, LRRFIP1, LSG1, LYRM4, MACF1,
MAML2, MAP2K1, MAP3K3, MAP3K5, MARCHF6, MAST2, MBNL1, MBOAT2, MBOAT7, MCAM, MDN1, MED13, MED13L, MEF2C, MEIOB, MEIS2, METTL8, MFGE8, MGAT5, MKI67, MKLN1, MLEC, MLLT10, MRE11, MRPS25,
MRTO4, MSN, MTCL2, MTOR, MUSK, MYADM, MYB, MYO3B, NAA25, NAP1L1, NAP1L4, NCAPD2, NDRG3, NDUFAF2, NF1, NFAT5, NFATC3, NFIA, NOL9, NOP58, NPM1, NQO2, NR2F2, NR6A1, NRDC,
NSUN2, NUCKS1, NUDCD1, NUDT5, NUFIP2, NUP210, NUP54, NUP93, NUP98, NUSAP1, NVL, OSBPL3, P2RX1, PA2G4, PACS1, PARPBP, PATL1, PCGF6, PCMT1, PDCD11, PDE3B, PDE7A, PDS5A, PHF14, PHF20,
PHF21A, PHTF2, PIBF1, PIK3CB, PKP4, PLCL1, PLEC, PMEPA1, POLR1A, POLR3E, POM121, POTEF, PPA1, PPA2, PPP1R9B, PPP3CA, PPP6R3, PRKAR2B, PRKCA, PRKCB, PRKDC, PRPF40A, PRR11, PRRC2C, PSMA1,
PSMD3, PSME3IP1, PSME4, PTMA, PTP4A2, PTPN7, PUM3, PUS7, QKI, QSER1, R3HDM1, RAB10, RAB1A, RAB3GAP2, RAB7A, RAB8B, RACK1, RAD51B, RAP1B, RASSF3, RBBP6, RBM15, RBM19, RCC1, RERE,
RFWD3, RFX2, RFX7, RHBDD2, RHOBTB3, RHOH, RILPL1, RNASE3, RPAP1, RPF2, RPL10A, RPL12, RPL19, RPL35, RPL37A, RPL38, RPLP2, RPS16, RPS5, RPS6KA3, RRP36, RUVBL2, RYR1, SAE1, SAMD4A,
SAMSN1, SATB2, SBF2, SCFD2, SEC11A, SENP7, SEPTIN9, SERPINA2, SF3A3, SH2B3, SIK3, SIPA1L1, SLC16A1, SLC19A1, SLC24A4, SLC27A4, SLC2A3, SLC38A1, SLC39A11, SLC6A6, SLCO2B1, SMC4, SMCHD1, SMYD3, SNAP29,
SND1, SNX9, SOX6, SPAG9, SPIDR, SPRED2, SPTBN1, SRFBP1, SRGN, SSBP2, ST3GAL3, ST6GAL1, STAT1, STAT3, STAT5A, STAT5B, STON2, STXBP5, SUPT6H, SUSD6, TAB2, TAF4B, TAOK3, TASOR2, TASP1,
TBL1X, TBL1XR1, TCEA1, TCF12, TCP1, TELO2, TEX2, TGFB1, THOC2, TIMP1, TMEM248, TMEM33, TMEM50B, TMPO, TNPO1, TNPO2, TNRC18, TOP2A, TPR, TPST2, TPX2, TRAP1, TRAPPC12, TRIM27, TRIM44,
TRPC4AP, TSEN2, TTC27, TTC28, TTC7B, TUBA1B, TXNRD2, UBA2, UBE2G1, UBE2G2, UBE2L3, UBE2N, UBE2R2, UBE4A, UBR5, UBXN4, UBXN7, UNC13D, URB1, USP32, USP54, VAPA, VCL, VIM, WASF2,
WDPCP, WDR4, WWC2, XKR3, XRCC2, XRCC6, YARS1, YES1, YWHAE, YWHAG, ZCCHC7, ZEB2, ZFPM2, ZMYM4, ZMYND8, ZNF124, ZNF175, ZNF280B, ZNF292, ZNF318, ZNF800, ZNRF3, ZSCAN5A, ZYG11A, ZZEF1
